# AB-21-MV93_1uM

Organism: Homo sapiens
Source: Harmonizome dataset NIBR DRUG-seq U2OS MoA Box Gene Expression Profiles
Set type: drug perturbation
Association: gene-drug perturbation associations by differential expression of gene following drug perturbation
Measurement: gene expression by RNA-seq

Dose=1uM, Dinoprostone targeting PTGER1, PTGER2, PTGER3, PTGER4 (Novartis, 5280360)

Increased expression (3):
POLR2L, FAU, ELOB

Decreased expression (1):
- RBPJ (recombination signal binding protein for immunoglobulin kappa J region)

Link: https://pubchem.ncbi.nlm.nih.gov/compound/5280360
